# Atipamezole

Organism: Homo sapiens
Source: Enrichr library LINCS L1000 Chem Pert Consensus Sigs
Set type: genes differentially expressed after treatment with a drug or compound
Resource: https://maayanlab.cloud/sigcom-lincs/#/Download

Up-regulated or higher (247):
A2M, ACAT1, ACTA2, ADD3, ADH1B, ADH1C, ADK, AGTR1, AHCY, AKAP7, AKR1B1, ALDH3A1, ALDH5A1, ANGPT1, ANPEP, ANXA1, AOC3, APOLD1, AQP9, ARG1, ASB13, AURKB, BAALC, BBOX1, BPI,
BTN3A2, BZW1, CBFB, CCN2, CCNB2, CD1B, CD1E, CD302, CD52, CD59, CDC42, CDH1, CDH19, CDH2, CDH3, CEACAM8, CES1, CHPT1, CHRDL1, CIAO3, CLCA1, CLCA2, CLCA4, CLDN8, CLMN,
CNN1, CNN3, COCH, COL15A1, COX4I1, CPM, CPNE1, CRELD2, CXCL12, CXCL8, CYBA, CYCS, CYP1B1, CYTL1, DDX3Y, DEFA4, DHRS3, DHTKD1, DLD, DNTT, DSP, E2F2, ECI2, EHF, EIF1AY,
EIF2AK1, ELOVL5, EPCAM, F8, FABP1, FABP7, FAIM, FAM171A1, FBLN5, FCN1, FGFR3, FMO2, FOSB, FOXC1, FOXG1, FTO, G0S2, GABRA2, GABRP, GCLC, GNAI1, GNG11, GPM6B, GPX3, GSAP,
GSTA1, GSTO1, GYPC, HACD1, HAT1, HLA-DQA1, HMGCS1, HMGN4, IARS2, ID1, ID3, IDH2, IFI16, IFT57, IGF2BP3, IGFBP5, IL1B, IL1R1, IL27RA, ITGA4, ITGA6, ITGAE, ITM2C, JAK1, KDM5D,
KRT14, KRT15, KRT19, KRT5, KYNU, LANCL1, LCN2, LDLRAD4, LGALS2, LRRC23, LTBP1, LTF, MAGEA10, MAGEA12, MAGEA3, MAGEA6, MAL, MAP2K5, MAP2K6, MAPK1, MAPK13, MBD2, MBTPS1, MGAM, MLF1,
MMD, MMP8, MSRA, MTREX, MUC2, MYH11, MYLK, NEBL, NEK2, NHERF1, NINJ1, NME4, NOTCH2, NR2F1, NUP85, OLFM4, OSBPL1A, P2RX5, PAH, PAMR1, PBK, PCDH9, PCK1, PCOLCE, PDE2A,
PIAS2, PID1, PITPNC1, PKIG, PLAT, PLPP3, PNKP, PRAME, PRKACB, PRKCA, PRKCB, PROM1, PSRC1, PTDSS1, PTP4A2, PTPRK, RARRES1, RBP4, RCBTB2, RGCC, RNF167, ROBO1, RPS4Y1, S100B, SATB2,
SERP1, SERPINA3, SERPINA5, SFRP1, SGCE, SKAP2, SLC1A1, SLC39A8, SLC47A1, SOSTDC1, SOX10, SPA17, SPARCL1, SPINK4, STAT3, STC1, STEAP1, STX10, SVIL, SYNM, TARBP1, TBXA2R, TF, TFPI, TGFBI,
TM4SF1, TMEM100, TMEM14B, TMEM231, TP53I3, TPGS2, TRHDE, TRIP13, TRPS1, TUBA1A, UBE2E3, UGP2, UGT2B28, USP14, VAV3, VTCN1, WFDC1, WFDC2, WIF1, WIPF1, YWHAZ, ZSCAN18

Down-regulated or lower (243):
WT1, SCNN1A, LAMP5, IFI6, GDF15, VCAM1, ABHD18, EPPK1, IRF7, CD55, TRIB3, BSG, NUP210, TSLIG3A, MTUS1, PRSS8, LPCAT1, MYL6B, MUC5B, HAL, BNC2, PAN2, SFTPB, COL6A1, PPP1R13B,
ZNF146, CARMIL1, MYRF, CITED2, CORO1C, SLC16A1, ZNF43, PLXNA3, GMPR, SPP1, ETNK1, PCNA, LIMA1, STK38L, ERBB3, RGS16, PJA1, PPIC, NVL, MAPKAPK2, CHGB, MKNK1, SNAP25, ATP8B1, SLC7A5,
NPAS2, CLIC3, ASS1, LY6E, PUDP, HPGD, DNAJC12, COMP, REEP1, CA2, ADCY1, SPON2, PLXNC1, CCZ1B, SFTPA2, TXNDC9, BGN, PLS3, LCP1, NFKB2, EPYC, MRPS2, UBA1, POLR1D, ARMCX3,
KRT23, PDLIM5, SLC20A1, SEC24A, ADARB1, KDM6A, STMN2, CASP2, EDRF1, PPL, CELF2, COL5A2, IFI27, RRBP1, NANOG, C2CD5, VASH1, ZBTB18, PLAAT3, GCNT3, MICU2, SEL1L3, FEM1C, CXCL10, PTGIS,
MEST, LAMA3, SEMA6A, ALOX5AP, PAM16, ENPP1, INSM1, DST, DUSP5, CILP, PLIN2, CXCL9, RTN2, TNIK, ZFPM2, PHF20L1, GCH1, NNMT, MMP1, GBP1, PRPF4, NXN, AMIGO2, KRT8, KLK6,
CRYAB, TGDS, RPS6KA5, DTX4, GSPT2, FOXO1, ACKR3, AMMECR1, SERPINH1, PLEK, DPYSL3, ADCY9, IL32, WASF1, STS, RPL36, RASSF2, BMP4, SCGB1D2, PDLIM3, SCAF4, SMC1A, P4HB, CXCL11, CHI3L1,
SLC6A8, NR2C1, C1QA, RAB9A, DCLK1, PRDX2, RNASE1, SLC12A2, HSPA6, RBM26, DOCK9, SLC38A1, TIMP1, CDK18, LSM5, ACSL1, UBA6, TOX3, TIGAR, EBI3, SOCS1, GSTM3, KAZN, EIF2S3, SLC30A1,
SLC12A8, EEF1A2, GPNMB, CSF2RB, NPIPB3, GPRC5B, GRAMD2B, ARMCX6, DNAJA3, SLC7A1, ZNF117, HSPB8, OGT, ZNF586, U2AF1, GJA1, C1QB, TIMM9, CLU, ATP6V1D, DAPK1, ADO, FBP1, ZBTB20, LRP8,
BST2, METTL18, CD40, PAPSS2, FBXW12, TENT4A, SMYD3, GOLGA8A, CTSA, DAAM1, SULT1C2, IFIT3, DPP4, TTC39A, PHACTR2, RSAD2, IFI44L, SQSTM1, ADAMTS5, GULP1, PIK3C2B, MORC4, CEACAM5, MTCL1, OBSL1,
KLK10, GDPD3, ISG15, JMJD6, TNFSF10, DEPTOR, TNFSF4, AMOTL2, SH2B2, JCAD, MFAP5, SYT1, WSB1, NEFH, FLNB, LAP3, GPC4, TFF1
